# Lucanthone_NCI-H460

Organism: Homo sapiens
Source: Harmonizome dataset Tahoe Therapeutics Tahoe 100M Perturbation Atlas
Set type: drug perturbation
Association: gene-drug perturbation associations by differential expression of gene following drug perturbation
Measurement: gene expression by RNA-seq

Lucanthone perturbation in NCI-H460 cell line (Tahoe Therapeutics)

Increased expression (100):
GDA, SAMD4A, EPB41L3, RASSF8, TRIO, FNDC3B, MDM2, CDH11, NEK7, WDR43, CRIM1, KDM6A, DCBLD2, RTN4, ATP13A3, SERPINB2, CD109, TXNRD1, PDLIM5, ITPRID2, ZEB2, SOD2, SPOCK1, EFNA5, RLIM,
NCKAP1, EIF3A, TBC1D8, PSME4, ECPAS, TFPI, TNIP1, DHX9, HNRNPA2B1, RBM39, NBAS, PTEN, ADAM9, ZFC3H1, DHX15, CDC42BPA, SRGAP1, CCNL1, AGFG1, OGA, UBR4, DST, TM9SF3, ARHGAP29, GPRIN3,
TPM3, ENAH, UBE2E2, GBE1, COL4A6, USP9X, EIF4B, PTBP2, PUM2, MSN, YTHDC1, OGT, CUL3, ENTPD7, PPP1R15A, FAT1, SP3, CXCL5, USP3, AHCTF1, RPL4, COPA, CTSC, PTK2, TMX4,
PICALM, USP15, SYNCRIP, CTNNA1, TRIP12, SPAG9, NRG1, HSPA8, ASPH, RPL3, HNRNPM, ANKRD28, PRRC2B, SCAF8, RRAS2, SREK1, AKAP13, YWHAQ, SESTD1, THSD4, HNRNPA3, EEF1A1, RICTOR, CAMTA1, PLCB1

Decreased expression (100):
- GAPDH (glyceraldehyde-3-phosphate dehydrogenase)
- CD55 (CD55 molecule (Cromer blood group))
- PDE4D (phosphodiesterase 4D)
- VIM (vimentin)
- HSP90B1 (heat shock protein 90 beta family member 1)
- TMSB10 (thymosin beta 10)
- FTL (ferritin light chain)
- RPS6 (ribosomal protein S6)
- RPLP1 (ribosomal protein lateral stalk subunit P1)
- PTMA (prothymosin alpha)
- TPT1 (tumor protein, translationally-controlled 1)
- HSP90AA1 (heat shock protein 90 alpha family class A member 1)
- MT2A (metallothionein 2A)
- RPL12 (ribosomal protein L12)
- RPS8 (ribosomal protein S8)
- RPL31 (ribosomal protein L31)
- HSPD1 (heat shock protein family D (Hsp60) member 1)
- GNAS (GNAS complex locus)
- PITPNC1 (phosphatidylinositol transfer protein cytoplasmic 1)
- RPL35A (ribosomal protein L35a)
- RPS24 (ribosomal protein S24)
- RPL19 (ribosomal protein L19)
- TM4SF1 (transmembrane 4 L six family member 1)
- RPS19 (ribosomal protein S19)
- ACTG1 (actin gamma 1)
- RPL37A (ribosomal protein L37a)
- RPLP0 (ribosomal protein lateral stalk subunit P0)
- EIF1 (eukaryotic translation initiation factor 1)
- PDE10A (phosphodiesterase 10A)
- FN1 (fibronectin 1)
- TFPI2 (tissue factor pathway inhibitor 2)
- BASP1 (brain abundant membrane attached signal protein 1)
- NALF1 (NALCN channel auxiliary factor 1)
- RPL26 (ribosomal protein L26)
- RPS12 (ribosomal protein S12)
- RPS23 (ribosomal protein S23)
- PABPC1 (poly(A) binding protein cytoplasmic 1)
- ENO1 (enolase 1)
- S100A10 (S100 calcium binding protein A10)
- P3H2 (prolyl 3-hydroxylase 2)
- CYP1B1 (cytochrome P450 family 1 subfamily B member 1)
- NUCKS1 (nuclear casein kinase and cyclin dependent kinase substrate 1)
- NAP1L1 (nucleosome assembly protein 1 like 1)
- S100A6 (S100 calcium binding protein A6)
- RPS27A (ribosomal protein S27a)
- IGFBP3 (insulin like growth factor binding protein 3)
- RPL23 (ribosomal protein L23)
- RPL7A (ribosomal protein L7a)
- ATP1B3 (ATPase Na+/K+ transporting subunit beta 3)
- RPLP2 (ribosomal protein lateral stalk subunit P2)
- PKM (pyruvate kinase M1/2)
- RPL9 (ribosomal protein L9)
- RPS29 (ribosomal protein S29)
- PM20D1 (peptidase M20 domain containing 1)
- RPL34 (ribosomal protein L34)
- RPL11 (ribosomal protein L11)
- RGS2 (regulator of G protein signaling 2)
- RPS3 (ribosomal protein S3)
- EIF4A1 (eukaryotic translation initiation factor 4A1)
- RPS27 (ribosomal protein S27)
- RPS16 (ribosomal protein S16)
- RPS25 (ribosomal protein S25)
- RPL36 (ribosomal protein L36)
- PDE3A (phosphodiesterase 3A)
- RACK1 (receptor for activated C kinase 1)
- RPS21 (ribosomal protein S21)
- NCOA7 (nuclear receptor coactivator 7)
- RPS4X (ribosomal protein S4 X-linked)
- RPS13 (ribosomal protein S13)
- WSB1 (WD repeat and SOCS box containing 1)
- HSPA5 (heat shock protein family A (Hsp70) member 5)
- ZC3HAV1 (zinc finger CCCH-type containing, antiviral 1)
- NDRG1 (N-myc downstream regulated 1)
- SRGN (serglycin)
- RPS14 (ribosomal protein S14)
- PDIA3 (protein disulfide isomerase family A member 3)
- RPL32 (ribosomal protein L32)
- LSAMP (limbic system associated membrane protein)
- RPL36A (ribosomal protein L36a)
- PGK1 (phosphoglycerate kinase 1)
- B2M (beta-2-microglobulin)
- CANX (calnexin)
- PRKN (parkin RBR E3 ubiquitin protein ligase)
- IFIT3 (interferon induced protein with tetratricopeptide repeats 3)
- CALM1 (calmodulin 1)
- SLC2A3 (solute carrier family 2 member 3)
- PDGFA (platelet derived growth factor subunit A)
- SLC25A5 (solute carrier family 25 member 5)
- PLEKHA5 (pleckstrin homology domain containing A5)
- RPL13A (ribosomal protein L13a)
- RPL37 (ribosomal protein L37)
- HLA-A (major histocompatibility complex, class I, A)
- EGR1 (early growth response 1)
- P4HB (prolyl 4-hydroxylase subunit beta)
- SOX4 (SRY-box transcription factor 4)
- RPL28 (ribosomal protein L28)
- LOC112694756 (uncharaterized LOC112694756)
- VDAC1 (voltage dependent anion channel 1)
- RPL35 (ribosomal protein L35)
- FTH1 (ferritin heavy chain 1)
